Organism: Homo sapiens
Source: Harmonizome dataset LINCS L1000 CMAP Signatures of Differentially Expressed Genes for Small Molecules
Set type: small molecule perturbation
Association: gene-small molecule associations by differential expression of gene following small molecule perturbation
Measurement: gene expression by L1000 assay

Increased expression (41):
FDFT1 SCD EBP IDI1 ARMCX1 EIF1AY SCGB2A2 ACKR3 TRDV3 MSMO1 TIMP1 HMGCS1 ID2 SCGB1D2 DHCR7 CYP51A1 VEGFA CDKN1A MT1G XBP1 ACSL3 INSIG1 DPP4 NIBAN1 SERPINA3
SLC5A3 TRD CD36 SQLE DDX3Y HMGCR GARRE1 FDPS HAL LDLR NSDHL ARL4C DDIT4 PDE2A LSS ACAT2

Decreased expression (35):
1060P11.3 ABCB6 ADGRE5 AKR1B1 AKR1C3 ALDH3A1 ASS1 ATP1B1 BST2 C1QTNF3 COL11A1 CP CRIP1 CTSC EPCAM GOLGA8A HLA-DPB1 HLA-DQB1 KRT19 KRT7 LEF1 LUM MTUS1 MYC NEFL
NID2 RPS11 SLPI SNAPC5 SOX11 SPINT2 SULF1 TCFL5 TSPYL5 UCHL1

Gene list: BRD-K01868942_3-(piperidin-1-yl)propyl-4-amino-5-chloro-2methoxybenzoate . Hydrochloride_VCAP_6.0_h_160.0_um
